Organism: Homo sapiens
Source: Enrichr library LINCS L1000 Chem Pert Consensus Sigs
Set type: genes differentially expressed after treatment with a drug or compound
Resource: https://maayanlab.cloud/sigcom-lincs/#/Download

Up-regulated or higher (241):
ABHD6, ACADVL, ACAN, ACTC1, ADAT1, ADGRE5, ADM, AHNAK, AKAP7, AKT1, ALDH1A3, AMPH, APLP2, AQP3, ARC, ARG2, ARHGEF3, ARID1A, ARMCX3, ASS1, ATP2B4, BCL11A, BRD4, C2CD2, CA10,
CA11, CALR, CAMK2N1, CAMSAP2, CANT1, CAPN2, CAPN6, CASP3, CBX6, CCKBR, CD34, CD74, CDH3, CDK14, CITED1, CKAP4, CLIC2, CNOT4, CNTNAP2, COG7, COL2A1, COTL1, CPQ, CREB3L2, CRYBG1,
CXCL14, CYP1B1, DCLK1, DCX, DEGS1, DEPP1, DGKZ, DIO2, DLK1, DLX5, DMD, EFNB2, EGR2, EIF5A, ELAVL4, ENC1, ENOPH1, EP300, EPN2, F13A1, FABP7, FAIM2, FAM110B, FAM131A, FAM234B,
FAM3C, FBN2, FBXO11, FBXO46, FGF9, FHL2, FHOD3, FLRT3, FOXD1, FXYD6, GABBR1, GALNT11, GAS1, GLIPR1, GOLGA8A, GOLPH3, GREB1, GSTT2, HDAC9, HLA-DQA1, HLA-DRA, HOXA10, HOXC10, HOXC6, IGFBP2,
IGFBP5, IKBKE, IL17RB, IL2RG, IL6R, IPO13, ISYNA1, JAG1, KANK1, KDSR, KLF2, KLF7, KLHL21, LDB2, LHFPL6, LIMA1, LITAF, LMO4, LPCAT1, MAF, MAOA, MAP2K5, MARK1, MATN2, MEF2C,
MEIS2, MICAL3, MOK, MPPED2, MSX1, MTA1, MYCN, MYH9, MYOF, NAP1L2, NBEA, NCAM1, NEFH, NEFM, NELL1, NELL2, NES, NFAT5, NNAT, NOTCH3, NPIPA1, NPTXR, NR1H2, NR2F2, NR3C1,
NRN1, NRXN2, NUCB1, NUDT11, NUP85, OBSL1, OGN, OLFM1, OPN3, PALLD, PDE2A, PDP1, PEG3, PEX11A, PGAM1, PI4KA, PIEZO1, PIK3C2B, PIK3R1, PKIA, PLA2G2A, PLXNA1, PMEPA1, PPARG, PRKDC,
PRL, PROM1, PTCH1, PTGER3, PTN, PTPRE, PYROXD1, RABEP2, REEP1, RNF128, RPH3A, RTN2, RXRA, SCN3B, SCPEP1, SCRG1, SELE, SERPINA3, SFRP4, SH3GL3, SHROOM2, SIRT3, SLC17A7, SLC5A6, SLC7A1,
SLCO3A1, SNCA, SOBP, SPINK2, SPOCK1, SPRY4, SSBP3, ST6GAL1, STMN2, STMN4, SUB1, SYN1, TACC1, TACC2, TARBP1, TFPI2, TGFA, THBS4, TIMP1, TLE5, TMEM255A, TNC, TNFRSF21, TNFRSF25, TPM1,
TPM4, TRPM4, UBFD1, USP10, VEGFA, VSNL1, VWA8, WDR7, WEE1, XYLT1, YBX3, ZBTB43, ZIC1, ZNF175, ZNF532, ZYX

Down-regulated or lower (250):
AAMDC ABCA8 ACTA2 ADA2 ADIRF AGR2 AKR1C3 AKT3 ALDH1A1 ALDH3A1 ALDH3B1 ALDH6A1 ALG8 ALOX5AP ANG ANXA3 APOC1 ARPP19 AXL BCL2A1 BLVRB BST1 BTG3 C4BPA CA2
CBR3 CCNG1 CD14 CD163 CD40 CDC123 CDH17 CEACAM5 CEACAM6 CEACAM8 CFB CHIT1 CHPT1 CHST15 CLC CLGN CLIC5 COL5A1 COQ8A COX6B1 CP CPA3 CPE CRISP3 CRK
CSNK2B CTSE CXADR CXCL10 CXCL11 CXCL2 CXCL3 CXCL8 CXCL9 CXCR4 CYP4B1 CYP4F3 DAAM2 DACH1 DCBLD2 DCN DCT DHRS2 DKK1 DKK3 DMBT1 DNAJC12 DOCK4 ECM1 EDF1
EDNRB EFHC1 EIF3K ELOB EPCAM EPHB2 ERAP2 ETFB ETNPPL F2RL1 FCGR3B FEZ1 FGG FPR1 FTH1 FUT8 FZD5 GALC GCA GLRB GNAI1 GNG11 GPM6B GPR171 GPR65
GPX2 GPX4 GSTA4 GTF2H5 HACD3 HLA-DMB HLF HLTF HOXD1 HPGD HSPA2 HSPA8 HTATIP2 ICAM3 ICOS ID1 IDI1 IFI44 IFI44L IFIT1 IFIT3 IFITM1 IFITM2 IFITM3 IKZF1
IL13RA2 IL2RA IL6ST INSM1 IVNS1ABP JADE2 JCHAIN KCNJ15 KRT19 LAMA3 LAMTOR5 LCN2 LCP1 LGSN LMBRD1 LMCD1 LSM8 LTF LXN MAGEA3 MAGEA6 MAL MALL MAMLD1 MAP7
MARCKS ME2 MLPH MMD MRPS16 MRPS30 MSRB2 MT1X MT2A MYLK MYRF NAMPT NDNF NEBL NME4 NPC2 NR4A2 NTS PANK2 PCDH9 PCM1 PCNA PGC PLBD1 PMP22
POLR2I POMP PON3 PPP3CA PRKCH PRTN3 PSAP PSMB1 PSMB4 PSMB9 PTER QDPR RAB32 RBM3 RBM42 REEP5 REG1A RER1 RGS1 RGS10 RHOBTB1 RHOBTB3 RHOF RNASE1 RPS4Y1
S100A12 SCARB2 SCD SCGB2A1 SF3B5 SFN SFTPD SGCE SLC16A6 SLC22A3 SLC27A2 SLC35A3 SLC39A4 SLC39A8 SLPI SOD1 SORL1 SPARC SPCS1 SPINK1 SPON1 SPP1 SST STUB1 SUMO3
TAX1BP3 TBCB TCIM TCP1 TFF1 TGFBR2 TMEM147 TMEM230 TOB1 TRIM29 TRPA1 TSPAN13 TSPAN8 TUBA4A UBE2E3 UBR7 UGT2B28 UQCRFS1 UTRN UXT VAMP5 VNN2 VSIG4 XRCC5 YME1L1

Gene set: L-24
